Organism: Homo sapiens
Source: Enrichr library Gene Perturbations from GEO
Set type: genes differentially expressed after knockdown, knockout, mutation or overexpression of the named gene
Resource: http://www.ncbi.nlm.nih.gov/geo/

Up-regulated or higher (243):
ABCA3, ABLIM1, ACSS2, ACTA1, ADIRF, ADORA2A, AGR2, AIF1L, AKR1B1, ALX4, AMY1A, ANXA9, APCDD1, ARC, ARHGAP44, ASS1, ATF7IP2, BAHD1, BAMBI, BCAR4, BICDL2, BLNK, BNIPL, BOC, BPIFC,
BRI3BP, BRINP3, BSDC1, BSPRY, C10orf71, C11orf52, C1orf116, CACNA1F, CALML5, CAMP, CAPN14, CARD18, CCR2, CDSN, CEBPA, CHODL, CKMT1A, CLDN8, CLIC3, CLMB, CLU, CNNM1, COL14A1, COL15A1, CRABP2,
CREG1, CSTA, CYB5A, CYP4F22, CYRIA, DEGS2, DENND2D, DGAT2, DHCR24, DHCR7, DIRAS3, DLEU1, DLX2, DTX4, EFHD1, EFNB2, EGR1, ELAVL2, ELOVL4, EN1, EP300-AS1, EPHB6, EPHX1, EPHX2, FAM107B,
FAM78A, FASN, FIBIN, FITM2, FLJ16734, FLJ44896, FLRT3, FOXO6, GABRE, GALNT6, GGT6, GHR, GJA5, GLDC, GNE, GNG11, GP1BB, GPD1L, GRAMD2A, GRAMD2B, GRHL2, H1-2, H1-6, H2AC6, H2AC8,
H2BC12, H2BC21, H2BC4, H2BC8, H3C10, HINT3, HMGCR, HMGN3, HOXA6, HSPA1B, ID2B, IGF2-AS, INAVA, INPP1, IRX5, KIT, KLK5, KRT23, KRT5, LDAF1, LINC01106, LINC01511, LLGL2, LMO2, LOC100287628,
LOC100288617, LOC100506966, LOC100506979, LOC100507281, LOC100507307, LOC283278, LOC399900, LRRC37A3, LY6D, LYPD6B, MAB21L4, MAP2, ME1, MEOX1, MEST, MIR4296, MME, MND1, MTARC1, MTRES1, MUC15, NDP, NINJ1, NMU, NPDC1,
NPNT, NQO1, NR1H3, NRGN, NRTN, OSR2, PAIP2B, PANK1, PCDHGA8, PDP2, PEBP1, PIK3R3, PLCB4, PLEKHA6, PLEKHG6, PLEKHH1, PLSCR4, PNPLA3, PP14571, PPP1R3D, PREX1, PROM1, PRSS16, PSORS1C2, PTH1R,
PXMP4, PYCARD, QPCTL, QTRT2, RAB15, RAB17, RAB26, REEP6, RGL1, RSPH1, RTN3, RTN4RL1, SBSN, SCNN1B, SCUBE2, SELENOP, SEMA3E, SEMA3G, SETP4, SFTPD, SGK2, SGPP2, SLC16A14, SLC16A7, SLC22A5,
SLC23A1, SLC24A3, SLC2A6, SLC40A1, SLC43A2, SLC45A4, SLC48A1, SNRNP25, SOS1-IT1, SP6, SPCS2, ST14, STEAP4, SUSD2, SYNPO2, TBC1D24, TBC1D30, TGFBR3, THRSP, TJP3, TLE2, TLR5, TMC5, TMEM139, TMEM79,
TMT1A, TP53TG5, TREM1, TRPV1, TST, UPK3B, UTP4, VHRT, VSIG10L, VWCE, WNT6, ZDHHC11, ZMAT3, ZNF296, ZNF713, ZNF786, ZNF793, ZSCAN31

Down-regulated or lower (357):
ABCA1, ABCB10, ABL2, ACVR1, ADAM10, ADAM9, ADAMTS14, ADGRF4, ADM, AFAP1L2, AHNAK2, AHRR, AK4, ALCAM, ALMS1-IT1, ANGPTL4, ANTXR2, ARL14, ATP11C, ATP8B2, AXL, BATF2, BCAT1, BHLHE40, BIK,
BMPR1B, BNIP3, BRIP1, BTN3A2, C1R, C1RL, C1S, C3, C5orf46, C6orf141, CASP14, CAVIN3, CCN1, CCN2, CDA, CDC42EP5, CDC50A, CDCP1, CFAP263, CFB, CHGB, CHI3L2, CHRDL1, CHRDL2, CHST11,
CHST15, CLIC4, CLINT1, CLIP4, CMPK2, CNN3, COL17A1, COL22A1, COL4A1, COL6A2, CORO1C, CORO2A, CP, CPE, CTSC, CTSL, CUL4B, CYP26B1, CYP7B1, DDX60, DENND2B, DEPP1, DHX58, DIPK1A, DKK1,
DNER, DPYSL2, DSG3, DZIP3, EFEMP2, EGF, EGLN3, ELK3, EMB, EMP3, ENO2, ERO1A, ERP27, ERV3-2, ETS2, F2R, F2RL1, FAM133A, FAM13A-AS1, FAP, FBN1, FGD6, FHOD3, FIBCD1, FKBP1B,
FN1, FOSL1, FOXD1, FOXQ1, FRMD5, FRS3, FSTL3, FYB1, G0S2, GABBR1, GALNT10, GASK1B, GCNT1, GFPT2, GJA1, GJB2, GLCE, GLIPR1, GLIPR2, GLIS3, GNA15, GNG4, GNPDA2, GOLGA6L5P, GOLGA8B,
GPR87, GPRC5A, GPX8, GTF2I, GTSF1, GULP1, GXYLT2, HCAR1, HCAR3, HERC3, HLA-DRA, HLA-DRB1, HLA-DRB5, HMOX1, HOXA2, HRH1, HSD17B11, HSPA13, HYMAI, ICAM1, ID1, IFI16, IFI44L, IFITM1, IFITM2,
IFITM3, IGFBP6, IL13RA1, IL1RAP, IL32, INPP4B, IRS2, ITGA2, ITGA3, ITGA4, ITGA5, ITPRID2, ITPRIP, JCAD, KBTBD2, KIRREL1, KLF10, KRT6A, LAMB3, LAMC2, LBH, LGALS4, LGALS8-AS1, LHFPL2, LIF,
LINC00623, LINC01305, LOC100505584, LOC100506718, LOC100507507, LOC202025, LOC340340, LOC729680, LOX, LRG1, LRP12, LRRC49, LRRN4, LTBP2, LYN, MAGED4B, MAN1A1, MAP1B, MATN1-AS1, MFAP2, MFAP5, MGP, MIA, MIR21, MMP1,
MMP10, MMP3, MOXD1, MSANTD3, MUC1, MVP, NAMPT, NAV1, NCF2, NCKAP1, NDRG4, NEDD4, NEK7, NID1, NNMT, NOG, NRIP1, NT5E, NUAK1, OASL, OCIAD2, ODAPH, OR4F29, OSMR, OTUD1,
OXTR, PANX1, PCDHB14, PCDHB16, PCOLCE2, PDK1, PFKFB3, PGAP4, PKIG, PKP2, PLAC1, PLAGL1, PLAT, PLAU, PLAUR, PMAIP1, PMEPA1, POPDC3, PPFIA4, PPP1R15A, PPTC7, PRICKLE2, PROS1, PROSER2, PRSS23,
PSD2, PSMB9, PTGS2, PTX3, PYGL, RAB11FIP5, RAB27A, RAB31, RAB8B, RBM24, RHPN2, RNASE4, RNF169, RNMT, RRAS, RRAS2, RSAD2, RTP4, RUNX1-IT1, SAMD9, SAT1, SCARB2, SCG5, SEMA3C, SEMA4B,
SEPTIN10, SERPINA1, SERPINA3, SERPINB3, SERPINB4, SERPINB7, SERPINE1, SERPINE2, SERPING1, SHANK3, SLC13A5, SLC1A6, SLC22A4, SLC25A37, SLC2A1, SLC35B3, SLCO1B3, SLCO2A1, SLITRK6, SMAD7, SMIM17, SNAI1, SNAI2, SOCS3, SOD2,
SPAG4, SPECC1, SPHK1, SPINK6, SPMIP4, SPOCK1, SRPX, ST8SIA1, STAT1, STC2, STEAP1, STEAP1B, STEAP3, STK17A, SYNC, SYTL2, TCHH, TGFB1, TGFB1I1, TGM2, TGM5, THEMIS2, TIMP1, TIMP4, TLCD3A,
TMA16, TMEFF1, TMEM200B, TMEM231, TMEM65, TMPRSS11E, TNFAIP6, TNFRSF1A, TPBG, TPST1, TRIM22, TRIM65, TRPC1, TSHZ3, TSPAN5, TWIST1, TWSG1, UAP1L1, UBE2Q2, UCA1, VEGFA, VEGFC, VIM, VLDLR, VMP1,
WSB1, XAF1, ZNF114, ZNF275, ZNF470, ZNF528, ZYX

Gene set: IL6 anti-IL6 monoclonal antibody, neutralization human GSE62941 sample 1556
Study: GSE62941
